Organism: Homo sapiens
Source: Harmonizome dataset Carcinogenome Chemical Perturbation Carcinogenicity Signatures
Set type: small molecule perturbation
Association: gene-small molecule perturbation associations by differential expression of gene following small molecule perturbation
Measurement: gene expression by L1000 assay

Increased expression (30):
STIMATE ZFP36 LPAR2 CCDC92 CCNF IKBKE KIFBP NOTCH1 CARMIL1 RELB CEP57 FZD7 GSTZ1 SOCS2 PEX11A PRKCH HERC6 HLA-DMA CEBPD RXYLT1 HYOU1 CLPX IKZF1 TIAM1 GPER1
AXIN1 CCL2 RALGDS TIMM17B COQ6

Decreased expression (21):
CCNB2, HERPUD1, ZNF586, TLCD3A, HMGCS1, UGDH, PCNA, LOC124907782, TARBP1, EIF5, CD320, SLC7A5, NR2F6, FAIM, YME1L1, DUSP6, MACF1, RRP12, MAP4K4, FAM53C, MRPS30

Gene list: CRCGN010_HEPG2_24H:L16
iq 4.8 um perturbation at 24 h in HEPG2 (Carcinogenome)
